dimaprit
Homo sapiens, Harmonizome dataset LINCS L1000 CMAP Chemical Perturbation Consensus Signatures

An imidothiocarbamic ester that has formula C6H15N3S. (Chemical Entities of Biological Interest Ontology, CHEBI_81389)

Set type: small molecule perturbation
Association: gene-small molecule associations by differential expression of gene following small molecule perturbation
Measurement: gene expression by L1000 assay

Increased expression (1):
- RPS4Y1 (ribosomal protein S4 Y-linked 1)

Decreased expression (2):
PAN2, XIC
